Organism: Homo sapiens
Source: Enrichr library LINCS L1000 Chem Pert
Set type: genes differentially expressed after treatment with a drug or compound
Resource: https://clue.io/

Up-regulated or higher (37):
- PLS1 (plastin 1)
- GP6 (glycoprotein VI platelet)
- PKP3 (plakophilin 3)
- FAIM (Fas apoptotic inhibitory molecule)
- KNG1 (kininogen 1)
- CRELD2 (CRELD disulfide isomerase 2)
- GRN (granulin precursor)
- ITSN1 (intersectin 1)
- BIRC2 (baculoviral IAP repeat containing 2)
- GTF2H3 (general transcription factor IIH subunit 3)
- TLCD3A (TLC domain containing 3A)
- STIMATE (STIM activating enhancer)
- ACVR1 (activin A receptor type 1)
- GYS1 (glycogen synthase 1)
- DCK (deoxycytidine kinase)
- RFX5 (regulatory factor X5)
- C19orf53 (chromosome 19 open reading frame 53)
- AKT1 (AKT serine/threonine kinase 1)
- COLGALT2 (collagen beta(1-O)galactosyltransferase 2)
- CACNA1G (calcium voltage-gated channel subunit alpha1 G)
- ANKRA2 (ankyrin repeat family A member 2)
- AP2S1 (adaptor related protein complex 2 subunit sigma 1)
- NKAPD1 (NKAP domain containing 1)
- CEP76 (centrosomal protein 76)
- ADSL (adenylosuccinate lyase)
- NOSIP (nitric oxide synthase interacting protein)
- IFT122 (intraflagellar transport 122)
- CDKN2D (cyclin dependent kinase inhibitor 2D)
- APC2 (APC regulator of Wnt signaling pathway 2)
- GHR (growth hormone receptor)
- ADH5 (alcohol dehydrogenase 5 (class III), chi polypeptide)
- RAP1GAP (RAP1 GTPase activating protein)
- TCP11L1 (t-complex 11 like 1)
- CCDC144A (coiled-coil domain containing 144A)
- BRAP (BRCA1 associated protein)
- ERAL1 (Era like 12S mitochondrial rRNA chaperone 1)
- CDC40 (cell division cycle 40)

Down-regulated or lower (11):
APPBP2 ARPP19 ATP5MJ CNTNAP2 EGFR ERG28 GOSR1 HROB LPGAT1 PRUNE1 RPN1

Gene list: CPC006 A375 6H-pac 1-10.0
